CPC008 HEPG2 6H-BRD-K20492338-10.0
Homo sapiens, Enrichr library LINCS L1000 Chem Pert

Set type: genes differentially expressed after treatment with a drug or compound
Resource: https://clue.io/

Up-regulated or higher (44):
- AAK1 (AP2 associated kinase 1)
- ADH5 (alcohol dehydrogenase 5 (class III), chi polypeptide)
- ARFGAP1 (ARF GTPase activating protein 1)
- ASRGL1 (asparaginase and isoaspartyl peptidase 1)
- ATP5F1D (ATP synthase F1 subunit delta)
- BATF (basic leucine zipper ATF-like transcription factor)
- BRCA2 (BRCA2 DNA repair associated)
- BRD3OS (BRD3 opposite strand)
- C1QA (complement C1q A chain)
- CACYBP (calcyclin binding protein)
- CARMIL1 (capping protein regulator and myosin 1 linker 1)
- CBFA2T2 (CBFA2/RUNX1 partner transcriptional co-repressor 2)
- CCR9 (C-C motif chemokine receptor 9)
- CDH3 (cadherin 3)
- CHRDL1 (chordin like 1)
- CIZ1 (CDKN1A interacting zinc finger protein 1)
- CLPX (caseinolytic mitochondrial matrix peptidase chaperone subunit X)
- CLTA (clathrin light chain A)
- COL1A1 (collagen type I alpha 1 chain)
- CPNE3 (copine 3)
- CPT1A (carnitine palmitoyltransferase 1A)
- CTTN (cortactin)
- DEFB1 (defensin beta 1)
- DGAT1 (diacylglycerol O-acyltransferase 1)
- DMPK (DM1 protein kinase)
- DSG2 (desmoglein 2)
- GABRB3 (gamma-aminobutyric acid type A receptor subunit beta3)
- GNB5 (G protein subunit beta 5)
- GULP1 (GULP PTB domain containing engulfment adaptor 1)
- H3C3 (H3 clustered histone 3)
- KAT7 (lysine acetyltransferase 7)
- KHDRBS3 (KH RNA binding domain containing, signal transduction associated 3)
- LAP3 (leucine aminopeptidase 3)
- MARS1 (methionyl-tRNA synthetase 1)
- NAXD (NAD(P)HX dehydratase)
- PLCB3 (phospholipase C beta 3)
- PLEKHH3 (pleckstrin homology, MyTH4 and FERM domain containing H3)
- PRY (PTPN13 like Y-linked)
- PTK2B (protein tyrosine kinase 2 beta)
- RAC2 (Rac family small GTPase 2)
- SH3BP5 (SH3 domain binding protein 5)
- SLC5A6 (solute carrier family 5 member 6)
- SMC1A (structural maintenance of chromosomes 1A)
- WDR83OS (WD repeat domain 83 opposite strand)

Down-regulated or lower (27):
- ABHD2 (abhydrolase domain containing 2, acylglycerol lipase)
- ANKRD2 (ankyrin repeat domain 2)
- APRT (adenine phosphoribosyltransferase)
- ATIC (5-aminoimidazole-4-carboxamide ribonucleotide formyltransferase/IMP cyclohydrolase)
- ATP5MJ (ATP synthase membrane subunit j)
- BABAM2 (BRISC and BRCA1 A complex member 2)
- BAD (BCL2 associated agonist of cell death)
- CENPC (centromere protein C)
- DAXX (death domain associated protein)
- DHRS2 (dehydrogenase/reductase 2)
- DUSP14 (dual specificity phosphatase 14)
- EML3 (EMAP like 3)
- ERN1 (endoplasmic reticulum to nucleus signaling 1)
- GINS3 (GINS complex subunit 3)
- GM2A (ganglioside GM2 activator)
- GRK3 (G protein-coupled receptor kinase 3)
- HHEX (hematopoietically expressed homeobox)
- KCNK15 (potassium two pore domain channel subfamily K member 15)
- LHCGR (luteinizing hormone/choriogonadotropin receptor)
- LRPAP1 (LDL receptor related protein associated protein 1)
- NPM1 (nucleophosmin 1)
- OXCT1 (3-oxoacid CoA-transferase 1)
- PATJ (PATJ crumbs cell polarity complex component)
- PSMB10 (proteasome 20S subunit beta 10)
- RNPS1 (RNA binding protein with serine rich domain 1)
- ZNF862 (zinc finger protein 862)
- ZWILCH (zwilch kinetochore protein)
